Gene set: Genes Down-Regulated In HD Markers In iPSCs GSE74201
Species: Homo sapiens
Database: Enrichr library HDSigDB Human 2021
Study: GSE74201
Set type: gene signatures collected for Huntington's disease research
Resource: https://www.hdinhd.org/

Genes (94):
ACSM4, AGER, ALPK2, ANGPT2, APLNR, APOA1, AQP1, ARHGAP24, ARID5B, AZIN2, B3GALT2, BMP2, BTNL9, C5, CCDC81, CCN4, CD93, CDH5, CDKN2A, CDKN2B, CEBPD, CHSY3, COL15A1, CPED1, CRHBP,
CYP4B1, DIO3, DKK1, DPY19L2, DPY19L2P1, DPY19L2P2, ECM1, EGFLAM, ERBB4, ESAM, FAM89A, FLI1, FMO5, FMOD, FN1, FOXC1, FSHR, GASK1B, GGTA1, GMPR, GYPA, GYPB, GYPE, H2AC4, H2AC8,
HAPLN1, HOXB2, HPX, IGF1, IGF2, INSIG1, ITGA11, KCNJ5, KEL, LGR5, LOX, LYPD6B, MNDA, MYH13, NIPAL2, PAQR6, PCDH15, PCDHA3, PCDHGA3, PDE4D, PDX1, PROS1, PYHIN1, RESP18, SCEL,
SCG2, SH3RF2, SLC25A45, SLCO2A1, SPEF2, SPIDR, STING1, SYTL5, TBX15, TBX18, TBX4, TCIM, TECRL, TUBB1, TWIST1, VTN, ZAP70, ZMAT1, ZNF471
